# LJP005 HA1E 24H-PD-0325901-1.11

Organism: Homo sapiens
Source: Enrichr library LINCS L1000 Chem Pert
Set type: genes differentially expressed after treatment with a drug or compound
Resource: https://clue.io/

Up-regulated or higher (99):
IFI44 ALCAM ISG20 ATF3 MAGEA6 PLLP NEFM CXCL11 PRUNE2 KRT7 MX2 ICAM1 STK38L CXCL10 NXN EDN1 CSF2RB CALB1 ASNS ACTC1 BST2 CAPN1 INAVA STAT1 SLPI
IFI27 TSC22D3 ST6GALNAC2 ANOS1 NEB DDX60 VDAC1 NEDD9 KLK11 APOBEC3B IFI44L IFITM1 MAGEA3 GSN TNNC1 CFLAR ELF3 LCN2 WIPI1 NUPR1 HERC6 S100A11 IRF9 IRF7 IFI6
VLDLR SLC7A11 FILIP1L MUC1 FGFR2 HSPB8 ISG15 LMCD1 BAMBI EGF EPB41L3 FXYD3 KLF6 PEG10 LAMP3 SLC47A1 USP18 OAS2 AMIGO2 TPM1 PLSCR1 GBP1 EPCAM OAS3 GULP1
SULF1 RCAN1 TNFAIP3 CRYAB RAB25 INHBA MFAP5 ANK3 GPC1 GSTM3 ABLIM1 MX1 CEBPD SCNN1A IFIT1 DEFB1 MDK TACSTD2 OAS1 FABP4 IFIT3 TUFT1 RSAD2 IFIH1

Down-regulated or lower (39):
ADORA2B, AGTR1, BEX3, CA2, CCND1, CCND2, CD44, CKS2, COL6A2, CRYBG1, CXCR4, DNAJC12, DUSP6, EGR1, EVI2A, F5, FCGBP, FOSL1, GAL, GLRX, GOLM1, H4C3, HLA-DPA1, IGFBP2, LAPTM5,
MMP9, NETO2, NT5E, PGAM1, PHLDA1, PPARG, PRKAR2B, SELENOP, SLC16A3, STX1A, TCF7L2, TMEM158, TSPAN5, UGT2B15
